Organism: Homo sapiens
Source: Enrichr library LINCS L1000 Chem Pert
Set type: genes differentially expressed after treatment with a drug or compound
Resource: https://clue.io/

Up-regulated or higher (183):
HSD17B11 ARHGEF3 GAR1 CEP76 ANKRD12 CAPN10 CDC45 CDHR1 APEH FBXL12 CRBN ACSF2 FCAR FAM149B1 NAXD CGGBP1 BCL2L14 UTP25 DDX18 NUDT7 BRD3OS ARHGEF15 EZH1 RRP8 CAPN7
ZNHIT2 CAV2 VAV3 CD40 PLS1 CPED1 FAM168B GNAI2 GTSE1 EDEM3 CD209 EPN2 ERGIC3 DCAF10 ALDOB USP14 BTG3 ASRGL1 CASP6 CD6 TRIM2 CCNA2 FDFT1 BTF3P11 EN1
GTF2H3 CCDC144A SPACA9 CFH MPIG6B APOE DPM2 COL1A1 CFLAR BAP1 EOLA1 CTRB2 SNCA PKLR DUSP22 RASGRP2 CORT VWA7 STK10 RPS6KA1 CBLL1 PROS1 CACNB2 CSDE1 CCKAR
ARHGAP33 THAP11 H4C1 EIF3J DSG1 CSF2RA TRIM13 DIO3 TRAP1 COTL1 LSM14A NOTCH1 MNAT1 FSCN1 GDI2 ANP32A SORBS3 CDH3 ZNF132 HMGN4 BUB1 GRSF1 ARHGAP35 SLC27A3 GRID2
GCFC2 FBXO9 KLHDC2 UNC93B1 CYP2W1 PKP3 JUN AKR1C2 EP300 ANXA2P2 PTK2B COLGALT2 PCDH7 ASF1B CCL25 CLPX ZNF783 HIGD1B APOOL ADCYAP1 HIGD2A CPA4 JPT2 ACTG1 C5
ERLIN1 ADCY2 RPA2 HNF4G BIRC2 MPC2 CBFA2T2 CPD ADH5 HLF ESR1 DLGAP4 DNMT3L HEMK1 CACYBP CD81 MAIP1 EI24 LINC03124 CNPY2 C2CD5 CLN3 ABCA1 SMC1A STIMATE
ARHGEF6 ALDH1L1 DPT AK2 DSE RRP1B REEP5 FAM53C EPOR CREB1 SDHAF3 SPICE1 CASC3 ATP11B HNRNPH2 PDLIM1 POLD4 MARS1 FOXO4 CCR9 SIGLEC8 DSG2 PMM2 CAPN9 ANXA2P1
PPARG PLCE1 CRISP1 LOXL1 FOXRED2 ACTN2 CACNA1D CNTN1

Down-regulated or lower (230):
C7, FBXO5, PRKCD, COA1, CACNG1, ADAM12, DCAKD, GABRG2, H2AC4, ADAM5, EED, CDC14A, FAM215A, TOR1A, UBE2A, DTNA, NOP14-AS1, GPX7, CHST3, ADRB2, RPN1, FRAT1, AGGF1, CIITA, PTPRC,
DBN1, BDH1, GBA1LP, SATB1, FGF18, ASB1, CCNK, JMJD6, PPP1R13B, ABHD2, RETREG1, CENPC, LOC1720, FERMT2, NRAS, ANKLE2, GFI1B, ARSB, AKAP8L, GRN, GAS7, AAK1, CDC16, BMP15, ARFGEF2,
BTN3A1, CES3, TXNL4B, HPCA, PAFAH1B1, ARID3A, CHRNA4, FLJ11292, ATP8B4, IL1B, CLDN9, SMC4, GARNL3, CHD9, RB1, HOXC4, DEGS1, GUCY1A2, CLDN11, CYP2C9, ALOX12, EIF4G1, ADCK2, DYNC1H1, ARHGEF10,
CLSTN1, GNB3, APPBP2, H2AC6, ATP5MJ, GNAS, COL5A1, APOA1, IL1R1, HNRNPC, DOT1L, CETP, AMH, PAFAH1B3, HROB, DDOST, BAD, BBS7, CDC42EP3, CASK, ITGB5, EIF4EBP1, GML, CHRNA5, ALAD,
GPLD1, SLC37A4, ACTA1, LRRC41, GPR107, APP, FOLH1, CDH18, ALOX12B, ATN1, ASTN1, APAF1, DNASE1L1, CD86, COL6A1, COL4A6, ARIH2, ARHGDIB, HAMP, OXCT1, FXYD3, CDKL5, FRAT2, GABPB1, ENOPH1,
HAVCR1, CNIH1, TIMM10B, FGFR2, GOLGA7, DAXX, TIMM17B, MYL9, ADAM3A, ELF5, CNOT4, RALA, GK, ZC2HC1C, NUP133, ACOT13, CLEC5A, CCL22, EPHA4, GPATCH3, ALOX5, LSR, COX5B, ARHGEF40, TFDP1,
DLX4, STAT5B, GDF2, C22orf31, ANKRD2, CD84, DUSP3, PTPN21, BTD, ACRV1, BCL6, ADCY1, ATP6V1D, CPOX, ARMC8, DR1, ZNF862, HAL, ANKRD36BP2, ARHGAP26, CACNG2, FUBP1, ACTB, GTPBP4, BACH1,
AURKA, AMD1, NR1H2, GMIP, YRDC, AEBP1, DLEC1, ADGRA2, GRIA3, MRM2, CSGALNACT2, CDC123, B4GALT7, ANKRD12, SACK1E, ARAP3, CIAO3, EML3, WASF3, ANKHD1, KIF14, FUT2, CENPA, NENF, FOXG1,
ARL1, DNAAF1, TGFBR2, TRAM2, CACNA1I, ELOVL5, H2AC8, GUCA2B, ACTR5, CRYAB, IKBKE, LAGE3, PSME2, GRK3, CNGB3, BCAR3, EGFR, PIP4K2B, AMBRA1, ADGRE3, ANXA3, CD47, GTF2A1, DSCC1, ELMO1,
LHCGR, CCNC, H2BC5, GNPDA1, ASNS

Set: CPC006 HT29 24H-niguldipine hydrochloride-10.0
